CPC006 PL21 6H-curcumin-48.0
Homo sapiens, Enrichr library LINCS L1000 Chem Pert

Set type: genes differentially expressed after treatment with a drug or compound
Resource: https://clue.io/

Up-regulated or higher (88):
HLTF, ADRA1A, PTK2B, PRDM5, NRXN2, HNF4G, KCNA6, TAF4, DLEC1, HNRNPA3, DMWD, PPAN, C1orf35, WASHC3, DICER1, HLF, P4HA2, BMP10, DYRK1B, MARS1, RAD50, HACL2, HUS1, EPS8, KCNMA1,
ZNF586, NPAS1, FASTKD5, ADARB1, AQP7, CEP104, DPT, CEND1, HSP90B1, APOOL, EPOR, NPBWR2, IFT81, MAP2K2, MLEC, CCNC, HMGA2, FAM168A, RETSAT, PMP22, CFH, TOP2A, ACAD8, C6orf62, DDX28,
ODR4, AGO2, COPS8, IGHM, KDM4C, HAVCR1, CAPRIN1, ARIH1, HSPH1, PHGDH, PTPRJ, COPZ2, NFIL3, ARHGAP12, NR0B1, CLDN15, RPA1, FOXC2, HUNK, DTL, DDX49, CCND2, BRD3OS, CD93, ZNF473,
CORO1A, NSUN6, DTNA, NR0B2, DPM2, IFI44L, LOX, ERG, LOC145678, TBC1D1, IL17RC, CYP51A1, EXOSC4

Down-regulated or lower (95):
ADAMTS2, ICAM3, DDX3X, COL19A1, COL18A1, GPER1, SMNDC1, HDAC6, KEAP1, PPP1R9A, GABRA4, HLA-DRA, STAT3, PUM2, ARHGAP28, TRIM23, EGFR, ATP5MG, AJAP1, PLPP1, ERN1, C2, CRHR2, EAF2, CYB5R1,
ALOX5AP, AHCYL2, AMPD2, DEPDC5, CYP2C9, TMEM230, ADAMTS12, BRCA2, ADGRE5, CDC14B, FGA, DOCK9, HLA-DPA1, NUBP2, ACVRL1, COX5A, MAP4K5, ARPC2, ABLIM1, ACSL1, GATA2, ASGR2, MIR9-1HG, APBB2, CRIPT,
ATF6, HDGFL3, EHBP1, CCL5, PSMB10, BBS9, ZNF451, IPO13, SYNE2, LHCGR, H3C8, PSMD2, LINC00574, COL1A1, CD68, CROCC, ITGB5, NRAS, FMO2, GALR3, EPHX2, CSTA, EMC8, ABCG1, APOC4,
CBX8, BNIP3, B4GALT7, ACVR2B, DSC3, RAB27A, GM2A, BPIFA1, CNOT6, CST6, MTERF3, ASS1, CROCCP2, ERN2, PTK2, XBP1, DNAJB1, AQP1, CDKN2A, SATB1
